# CPC014 PC3 6H-r3904-10.0

Organism: Homo sapiens
Source: Enrichr library LINCS L1000 Chem Pert
Set type: genes differentially expressed after treatment with a drug or compound
Resource: https://clue.io/

Up-regulated or higher (38):
HTR5A, ITGB3, EPS8, TJAP1, TAF5L, NR2F6, NPBWR2, ASRGL1, DECR2, HAVCR1, CD80, PRY, CAPRIN1, HMOX1, PPIA, JUN, MAGOHB, JADE2, KAZN, RARB, ST3GAL6, HDLBP, ZNF669, FBXO9, NAV2,
H2BC8, PMP22, OR10J1, PMPCA, MLN, APOE, PNLIPRP2, ITFG2, RAB11B, PTPN21, ADH5, ATP2A3, GUF1

Down-regulated or lower (41):
APOB, CAPRIN1, LINC00574, BBS4, P4HTM, BAHD1, ADAMTS7, BABAM2, CGGBP1, ABCC8, ARHGAP33, PRKAR1A, DENR, RHOV, CAPNS1, ABCA1, MROH9, CRB1, CCDC81, CDK1, ARHGAP28, KIF2C, CHD8, GAS8-AS1, CEP85,
ACRV1, ARPP19, EPB41L1, HBB, ANKRA2, ARSD, PRKAR1B, EIF2B3, BATF, SLITRK2, MARS1, BTBD3, NR2C2, AKT3, ERAP1, DCAF6
